PTPRS
Homo sapiens, Harmonizome dataset CM4AI KOLF21J CRISPRi Gene Perturbation Atlas

protein tyrosine phosphatase, receptor type, S. The protein encoded by this gene is a member of the protein tyrosine phosphatase (PTP) family. PTPs are known to be signaling molecules that regulate a variety of cellular processes including cell growth, differentiation, mitotic cycle, and oncogenic transformation. This PTP contains an extracellular region, a single transmembrane segment and two tandem intracytoplasmic catalytic domains, and thus represents a receptor-type PTP. The extracellular region of this protein is composed of multiple Ig-like and fibronectin type III-like domains. Studies of the similar gene in mice suggested that this PTP may be involved in cell-cell interaction, primary axonogenesis, and axon guidance during embryogenesis. This PTP has been also implicated in the molecular control of adult nerve repair. Four alternatively spliced transcript variants, which encode distinct proteins, have been reported. [provided by RefSeq, Jul 2008] (NCBI Entrez Gene Database, 5802)

Set type: gene perturbation
Association: gene-gene perturbation associations by differential expression of gene A following perturbation of gene B
Measurement: gene expression by RNA-seq

Increased expression (221):
GJA3, FOXA2, FOXA1, ZNF467, HGD, PNMA5, UPB1, UMOD, APLN, SH2D7, PON1, FABP1, TMPRSS11A, CD5, LY86, MYBPHL, PDE6A, MYO7B, PLEC, DNAJC5B, FGD2, DSG4, SSMEM1, ASPG, TTLL8,
LRRC61, TMCO5A, B3GNT8, BFSP2, ATOH8, RNF39, HES2, SLC10A5, LCN12, TDRD9, FLI1, SERF1A, C11orf87, OTUD6A, SUSD2, TRPV5, GUCY2F, PTGER4, ACKR5, BOLA2, DRC5, SMIM40, LBHD2, CCN3, HBG2,
HR, ZNF705A, GATA6, NDP, SDR16C5, LOC112694756, DNAI7, STRIT1, MAP3K4-AS1, C8orf90, C17orf113, H4C15, STPG3, H2BW2, CATSPERZ, SPACA9, PNPLA1, ZAR1L, MFRP, TRIM60, TUBA3D, IFIT2, FPR2, FPR1, ZNF99,
P2RY6, P2RY2, NTRK1, VSX2, SCN10A, TAS1R1, CLEC17A, SLC12A3, MYOC, BARHL1, RNF113B, NHLRC1, CBLN3, ANXA10, PIGZ, LHX6, CRYBA1, KLF4, PKHD1L1, CXCR6, AQP7, ETNPPL, C11orf91, FATE1, EFCAB9,
DNAH10, CNTF, MRLN, TRIM7, HMGB4, LRRC43, GAL3ST2, SMIM22, ZP2, TMEM207, TRADD, MYH7B, ITGA10, LRRC19, ANKRD53, KLK15, HTR1B, P2RX6, ZCCHC12, PPP1R14C, DHH, B4GALNT1, IL19, MS4A7, BCO1,
CCDC185, EVPLL, DRD2, TMPPE, PLA2G4D, ST18, SLCO1C1, CYP3A43, TGM2, TTC22, ART4, ANGPTL3, POU2AF1, SLC18A3, GPR179, CEACAM21, SERPINA11, MAGEC3, GOLGA8N, SLC36A3, PCDHGA12, TMEM45B, ANKRD2, ASAH2, TCF21,
ACSM1, S100Z, OR14A16, WNT6, MLC1, CNGB1, CHAD, OR2A12, NFAM1, IFT70B, PEX6, KCNE3, ARHGEF6, ZNF182, MVP, ETV1, POU2F1, LOC122539214, VCX3B, COL17A1, MAF, ORC3, CRY1, SCN3B, NOTCH2NLB,
TMEM88, TRAF4, CXCL14, NPPA, CFAP119, KRR1, CREB5, MATCAP2, CNOT1, SLC2A8, JADE1, TUBA1C, ANO2, DPPA2, ZBED11, MYRIP, NES, VPS37C, CLCN3, CCDC191, PTP4A3, ZIK1, DAG1, NT5DC1, TBCE,
ZNF599, ZNF7, SUOX, QSER1, GNB1, RTN1, ATG9B, OR52A1, FAM209B, MYL5, VN1R1, CAPN3, MOG, SLC47A2, FBXO11, ATAD3C, LIPE, NEURL4, AKTIP, KCNJ14, SGPP1

Decreased expression (106):
- SMCO3 (single-pass membrane protein with coiled-coil domains 3)
- GCKR (glucokinase regulator)
- SERF1B (small EDRK-rich factor 1B)
- EFHB (EF-hand domain family member B)
- PTPRS (protein tyrosine phosphatase receptor type S)
- HSF5 (heat shock transcription factor 5)
- OLAH (oleoyl-ACP hydrolase)
- CKM (creatine kinase, M-type)
- CSP2 (CS pseudogene 2)
- GFI1B (growth factor independent 1B transcriptional repressor)
- LCN10 (lipocalin 10)
- SYTL4 (synaptotagmin like 4)
- CD300A (CD300a molecule)
- TNMD (tenomodulin)
- NKPD1 (NTPase KAP family P-loop domain containing 1)
- TGM6 (transglutaminase 6)
- OVCH2 (ovochymase 2)
- FGF20 (fibroblast growth factor 20)
- LY6G5C (lymphocyte antigen 6 family member G5C)
- PARP15 (poly(ADP-ribose) polymerase family member 15)
- OXT (oxytocin/neurophysin I prepropeptide)
- PNPLA5 (patatin like domain 5, triacylglycerol lipase)
- CFAP52 (cilia and flagella associated protein 52)
- C3orf62 (chromosome 3 open reading frame 62)
- EFCAB12 (EF-hand calcium binding domain 12)
- INSL6 (insulin like 6)
- MMAA (metabolism of cobalamin associated A)
- LRRTM1 (leucine rich repeat transmembrane neuronal 1)
- MUSK (muscle associated receptor tyrosine kinase)
- CEND1 (cell cycle exit and neuronal differentiation 1)
- PLA2G5 (phospholipase A2 group V)
- CIMAP1B (ciliary microtubule associated protein 1B)
- GOLGA8T (golgin A8 family member T)
- DCAF12L1 (DDB1 and CUL4 associated factor 12 like 1)
- SCNN1D (sodium channel epithelial 1 subunit delta)
- TRPA1 (transient receptor potential cation channel subfamily A member 1)
- C3orf18 (chromosome 3 open reading frame 18)
- SLC7A9 (solute carrier family 7 member 9)
- ADAM7 (ADAM metallopeptidase domain 7)
- TRIM72 (tripartite motif containing 72)
- DUSP23 (dual specificity phosphatase 23)
- USP1 (ubiquitin specific peptidase 1)
- NRDE2 (NRDE-2, necessary for RNA interference, domain containing)
- PTRH2 (peptidyl-tRNA hydrolase 2)
- ZCWPW1 (zinc finger CW-type and PWWP domain containing 1)
- CLDN18 (claudin 18)
- FBXW8 (F-box and WD repeat domain containing 8)
- CCDC160 (coiled-coil domain containing 160)
- HLA-E (major histocompatibility complex, class I, E)
- ABL1 (ABL proto-oncogene 1, non-receptor tyrosine kinase)
- ARAP3 (ArfGAP with RhoGAP domain, ankyrin repeat and PH domain 3)
- IMPA2 (inositol monophosphatase 2)
- SYTL3 (synaptotagmin like 3)
- TLR3 (toll like receptor 3)
- PRMT5 (protein arginine methyltransferase 5)
- RFT1 (RFT1 glycolipid translocator homolog)
- KCNJ10 (potassium inwardly rectifying channel subfamily J member 10)
- IFTAP (intraflagellar transport associated protein)
- DHX30 (DExH-box helicase 30)
- CBL (Cbl proto-oncogene)
- PRCP (prolylcarboxypeptidase)
- CYBRD1 (cytochrome b reductase 1)
- PCNA (proliferating cell nuclear antigen)
- TUFM (Tu translation elongation factor, mitochondrial)
- IPO7 (importin 7)
- BMI1 (BMI1 proto-oncogene, polycomb ring finger)
- RHBDD2 (rhomboid domain containing 2)
- DCST2 (DC-STAMP domain containing 2)
- C10orf105 (chromosome 10 open reading frame 105)
- CBX4 (chromobox 4)
- RIPK4 (receptor interacting serine/threonine kinase 4)
- SRSF4 (serine and arginine rich splicing factor 4)
- TPST1 (tyrosylprotein sulfotransferase 1)
- RPL14 (ribosomal protein L14)
- LYG2 (lysozyme g2)
- BMP8A (bone morphogenetic protein 8a)
- TINCR (TINCR ubiquitin domain containing)
- DUSP9 (dual specificity phosphatase 9)
- MRPS22 (mitochondrial ribosomal protein S22)
- AGRN (agrin)
- ZNF114 (zinc finger protein 114)
- N4BP1 (NEDD4 binding protein 1)
- BRD10 (bromodomain containing 10)
- EEF2K (eukaryotic elongation factor 2 kinase)
- CLC (Charcot-Leyden crystal galectin)
- STAT4 (signal transducer and activator of transcription 4)
- TMEM108 (transmembrane protein 108)
- FAM86B1 (family with sequence similarity 86 member B1 (gene/pseudogene))
- VRK2 (VRK serine/threonine kinase 2)
- AKAP1 (A-kinase anchoring protein 1)
- ITGB1BP1 (integrin subunit beta 1 binding protein 1)
- DGLUCY (D-glutamate cyclase)
- ZSWIM7 (zinc finger SWIM-type containing 7)
- DRAP1 (DR1 associated protein 1)
- CDKL4 (cyclin dependent kinase like 4)
- MTDH (metadherin)
- PSMB6 (proteasome 20S subunit beta 6)
- CISD3 (CDGSH iron sulfur domain 3)
- ATXN10 (ataxin 10)
- EVI5L (ecotropic viral integration site 5 like)
- BSCL2 (BSCL2 lipid droplet biogenesis associated, seipin)
- XPO1 (exportin 1)
- DPYSL2 (dihydropyrimidinase like 2)
- TBC1D23 (TBC1 domain family member 23)
- DUSP14 (dual specificity phosphatase 14)
- SLC35G1 (solute carrier family 35 member G1)
